Organism: Homo sapiens
Source: Harmonizome dataset Tahoe Therapeutics Tahoe 100M Perturbation Atlas
Set type: drug perturbation
Association: gene-drug perturbation associations by differential expression of gene following drug perturbation
Measurement: gene expression by RNA-seq

Increased expression (100):
- IGFBP3 (insulin like growth factor binding protein 3)
- AKAP12 (A-kinase anchoring protein 12)
- LOX (lysyl oxidase)
- SERPINE1 (serpin family E member 1)
- ZBTB20 (zinc finger and BTB domain containing 20)
- COL8A1 (collagen type VIII alpha 1 chain)
- ZC3HAV1 (zinc finger CCCH-type containing, antiviral 1)
- ADAMTS6 (ADAM metallopeptidase with thrombospondin type 1 motif 6)
- MYADM (myeloid associated differentiation marker)
- DST (dystonin)
- MAP1B (microtubule associated protein 1B)
- TPM4 (tropomyosin 4)
- DLG1 (discs large MAGUK scaffold protein 1)
- ARL15 (ARF like GTPase 15)
- IFIT2 (interferon induced protein with tetratricopeptide repeats 2)
- BHLHE40 (basic helix-loop-helix family member e40)
- HERC4 (HECT and RLD domain containing E3 ubiquitin protein ligase 4)
- CSTB (cystatin B)
- GOLGA4 (golgin A4)
- VEGFC (vascular endothelial growth factor C)
- ANKIB1 (ankyrin repeat and IBR domain containing 1)
- ABL2 (ABL proto-oncogene 2, non-receptor tyrosine kinase)
- ZFP36L1 (ZFP36 like 1 zinc finger CCCH-type)
- MEIS2 (Meis homeobox 2)
- ELL2 (elongation factor for RNA polymerase II 2)
- MBNL2 (muscleblind like splicing regulator 2)
- NDRG1 (N-myc downstream regulated 1)
- NBEAL1 (neurobeachin like 1)
- COL1A2 (collagen type I alpha 2 chain)
- FBN1 (fibrillin 1)
- GULP1 (GULP PTB domain containing engulfment adaptor 1)
- EHBP1 (EH domain binding protein 1)
- SEMA5A (semaphorin 5A)
- P4HA1 (prolyl 4-hydroxylase subunit alpha 1)
- MRPS6 (mitochondrial ribosomal protein S6)
- AKAP9 (A-kinase anchoring protein 9)
- COPB1 (coat protein complex I subunit beta 1)
- FRMD5 (FERM domain containing 5)
- FTH1 (ferritin heavy chain 1)
- ZEB1 (zinc finger E-box binding homeobox 1)
- FNDC3A (fibronectin type III domain containing 3A)
- SUCNR1 (succinate receptor 1)
- SH3KBP1 (SH3 domain containing kinase binding protein 1)
- JAZF1 (JAZF zinc finger 1)
- ZEB2 (zinc finger E-box binding homeobox 2)
- SEC31A (SEC31 homolog A, COPII component)
- TAOK1 (TAO kinase 1)
- LOXL2 (lysyl oxidase like 2)
- EXOC6B (exocyst complex component 6B)
- SOD2 (superoxide dismutase 2)
- INSIG1 (insulin induced gene 1)
- MX2 (MX dynamin like GTPase 2)
- DIRAS3 (DIRAS family GTPase 3)
- PGK1 (phosphoglycerate kinase 1)
- SLC5A3 (solute carrier family 5 member 3)
- PSD3 (pleckstrin and Sec7 domain containing 3)
- BIRC6 (baculoviral IAP repeat containing 6)
- RSAD2 (radical S-adenosyl methionine domain containing 2)
- LINGO2 (leucine rich repeat and Ig domain containing 2)
- VDAC1 (voltage dependent anion channel 1)
- BPTF (bromodomain PHD finger transcription factor)
- ZCCHC7 (zinc finger CCHC-type containing 7)
- GLIS3 (GLIS family zinc finger 3)
- LDHA (lactate dehydrogenase A)
- AKT3 (AKT serine/threonine kinase 3)
- CCND1 (cyclin D1)
- NF1 (neurofibromin 1)
- RASAL2 (RAS protein activator like 2)
- ITCH (itchy E3 ubiquitin protein ligase)
- KIF13A (kinesin family member 13A)
- SBF2 (SET binding factor 2)
- SLCO1B3 (solute carrier organic anion transporter family member 1B3)
- KIF5B (kinesin family member 5B)
- SLIT2 (slit guidance ligand 2)
- CEP350 (centrosomal protein 350)
- NR3C1 (nuclear receptor subfamily 3 group C member 1)
- MAP4K4 (mitogen-activated protein kinase kinase kinase kinase 4)
- RPS6KC1 (ribosomal protein S6 kinase C1)
- NUFIP2 (nuclear FMR1 interacting protein 2)
- TFPI (tissue factor pathway inhibitor)
- PRKD1 (protein kinase D1)
- ABCA1 (ATP binding cassette subfamily A member 1)
- PCGF5 (polycomb group ring finger 5)
- P4HA2 (prolyl 4-hydroxylase subunit alpha 2)
- FRMD4A (FERM domain containing 4A)
- TPST1 (tyrosylprotein sulfotransferase 1)
- ARID4B (AT-rich interaction domain 4B)
- KIFAP3 (kinesin associated protein 3)
- EGR1 (early growth response 1)
- SYT1 (synaptotagmin 1)
- BRWD1 (bromodomain and WD repeat domain containing 1)
- RAI14 (retinoic acid induced 14)
- APBB2 (amyloid beta precursor protein binding family B member 2)
- PTPN12 (protein tyrosine phosphatase non-receptor type 12)
- EPRS1 (glutamyl-prolyl-tRNA synthetase 1)
- SLC38A2 (solute carrier family 38 member 2)
- ABI1 (abl interactor 1)
- RALGPS2 (Ral GEF with PH domain and SH3 binding motif 2)
- IARS1 (isoleucyl-tRNA synthetase 1)
- GOLGB1 (golgin B1)

Decreased expression (100):
TMSB10, MT2A, SPARC, COL5A1, UBC, HSPA5, PTMA, COL3A1, KCNMA1, AHNAK, CALR, MYH9, FLNA, NAV2, CD44, POTEF, RPS27A, HNRNPA2B1, RPL23, ANKRD11, PLAT, CACNA2D3, GAPDH, MT1X, VIM,
IGFN1, ITGA3, RHOBTB3, PKM, HIVEP2, PRELID2, NFE2L1, FLNB, RPS6KA2, OGA, PLEC, FSTL1, B2M, RPLP2, ENO1, HSP90AB1, ABI3BP, CDH13, MCL1, MACF1, EEF2, CERS2, PDIA4, MYL6, NCOR2,
RPL28, APP, ACTN4, SPTBN1, RPL37A, IGF2R, NAV1, ZMIZ1, COL5A2, NUCKS1, SPTAN1, AGAP1, RAB11FIP3, HLA-B, PRKAG2, C1D, TRIO, RPLP1, SDK1, ASPH, LMNA, PIEZO1, ADARB1, CAMK1D, MSI2,
ADAM9, RPS3, RPL35, NIBAN2, PRKCE, HLA-C, PFKP, TNIP1, WSB1, PTPN14, TIMP2, SRRM2, DGKG, GBE1, SMURF1, RPS8, IFI6, TRABD2B, DLGAP4, HNRNPH1, ITPR3, COL7A1, SEC61G, DTNA, HS3ST3A1

Gene list: Busulfan_A-172
Busulfan perturbation in A-172 cell line (Tahoe Therapeutics)
